# CRCGN009_HEPG2_24H:N11

Organism: Homo sapiens
Source: Harmonizome dataset Carcinogenome Chemical Perturbation Carcinogenicity Signatures
Set type: small molecule perturbation
Association: gene-small molecule perturbation associations by differential expression of gene following small molecule perturbation
Measurement: gene expression by L1000 assay

o-nitrotoluene 2.52 um perturbation at 24 h in HEPG2 (Carcinogenome)

Increased expression (25):
- STK10 (serine/threonine kinase 10)
- HLA-DMA (major histocompatibility complex, class II, DM alpha)
- E2F2 (E2F transcription factor 2)
- P4HTM (prolyl 4-hydroxylase, transmembrane)
- ABHD4 (abhydrolase domain containing 4, N-acyl phospholipase B)
- MYLK (myosin light chain kinase)
- PPARG (peroxisome proliferator activated receptor gamma)
- RRS1 (regulator of ribosome synthesis 1)
- MAP7 (microtubule associated protein 7)
- DIPK1A (divergent protein kinase domain 1A)
- ICAM1 (intercellular adhesion molecule 1)
- PLSCR1 (phospholipid scramblase 1)
- IKZF1 (IKAROS family zinc finger 1)
- TRAM2 (translocation associated membrane protein 2)
- PNKP (polynucleotide kinase 3'-phosphatase)
- ABCC5 (ATP binding cassette subfamily C member 5)
- MEST (mesoderm specific transcript)
- SLC27A3 (solute carrier family 27 member 3)
- NUDT9 (nudix hydrolase 9)
- TNIP1 (TNFAIP3 interacting protein 1)
- CHMP6 (charged multivesicular body protein 6)
- HERC6 (HECT and RLD domain containing E3 ubiquitin protein ligase family member 6)
- UBQLN2 (ubiquilin 2)
- BAX (BCL2 associated X, apoptosis regulator)
- HLA-DRA (major histocompatibility complex, class II, DR alpha)

Decreased expression (24):
CCNB2, TARBP1, LDHD, ZNF586, DNTTIP2, CDC25B, VDAC1, UGDH, ADI1, SLC7A5, TLR4, GNAS, PECR, DUSP11, LOC124907782, CSK, RRP12, PCCB, IARS2, MAPK13, HERPUD1, TRIB3, NRIP1, NANOS3
